Organism: Mus musculus
Source: Enrichr library Gene Perturbations from GEO
Set type: genes differentially expressed after knockdown, knockout, mutation or overexpression of the named gene
Resource: http://www.ncbi.nlm.nih.gov/geo/

Up-regulated or higher (315):
3830612M24, A2m, Abhd12, Abhd3, Abtb2, Adam11, Adgrb2, Afap1l2, AI414108, Akirin1, Aldh1a1, Aldoa, Ampd3, Anp32b, Antkmt, Aqp4, Arhgap20, Arhgap5, Arl3, Armh4, Arsb, Arxes2, Asrgl1, Atp1a2, Atp1b2,
Atp6v0a2, Atp6v0e, Bag1, Bambi-ps1, BC094435, Bche, Bex1, Bhlhb9, Bmerb1, Bmp4, Brca1, C030034E14Rik, C1ql1, Cacng4, Calr, Capns1, Cask, Cav1, Cbfb, Cbln2, Ccdc3, Ccnd2, Cd9, Cdc42ep3, Cdh2,
Cdkn1c, Chml, Chodl, Chst11, Chsy1, Clip3, Clu, Cobll1, Col11a1, Col11a2, Col16a1, Col20a1, Col2a1, Col9a1, Col9a3, Cpm, Crip2, Cst3, Ctnnb1, Ctxn1, Cyb5r3, Cyfip2, Cyp2j6, D430019H16Rik, Ddah1,
Dhrs1, Dixdc1, Dynll1, Dynlrb1, Dynlt1a, Ednrb, Ehd3, Eid1, Elovl5, Enah, Enc1, Eno1b, Epb41l2, Erdr1x, Evi5, Fads2, Fam163a, Fam89a, Fbp1, Fbxo2, Fbxo7, Fchsd2, Fgfrl1, Fkbp9, Flot1,
Fnta, Frmd6, Fxyd6, Fyn, Fzd1, Gapdh, Gfap, Ghitm, Glud1, GM19558, Gm4076, Gm6788, Gnai2, Gnb2, Gng4, Gp1bb, Gpm6a, Gpr17, Gpr37l1, Gstm1, H19, H1f2, Hadha, Hdac1, Hey1,
Hif1a, Hopx, Hsp90ab1, Hspb8, Hsph1, Id1, Id2, Id4, Ifitm2, Ifitm3, Igf2, Igfbp2, Igfbp3, Impa1, Inppl1, Irs2, Islr, Itm2a, Itm2c, Itpkb, Itprid2, Kcna1, Kcna5, Kctd4, Kifbp,
Klhl13, Laptm4a, Lcat, Lcn2, Ldha, Ldhb, Lhfpl2, Lhfpl3, Lims2, Lrrc8a, Lxn, Maged1, Matn1, Matn4, Mb21d2, Mbnl1, Metrn, Mex3b, Mfge8, Mfsd2a, Mgat4b, Mgll, Midn, Mlc1, Mlf2,
Mmd2, Mob4, Pfn2, Mpi, Mt3, Myl9, Naa20, Nacc2, Nap1l1, Nbdy, Ncan, Nckap1, Ndfip1, Ndrg2, Ndufa1, Neat1, Nedd4, Negr1, Nherf1, Niban2, Nkx2-2, Nlgn2, Nptn, Nudt3, Oat,
Olfm2, Olig2, Opn3, Id3, Pabpn1, Pacsin2, Pak4, Pcbp1, Pcdh7, Pcdhga10, Pcolce, Pcsk1n, Pebp1, Peg3, Pfkl, Pfkm, Phf10, Phldb1, Phpt1, Phyhipl, Pkm, Plekhb1, Plod2, Pnp, Ppp1r18,
Ppp2r2b, Ppp3ca, Prex1, Prkca, Prkcq, Ptgr3, Ptms, Ptov1, Ptpre, Ptprz1, Pxdc1, Pmp22, Pxn, Pygb, Rab11a, Rbbp7, Reep1, Reno1, Rgcc, Rhbdf1, Rheb, Rnd2, Rnf128, S100a1, S100a11,
S100a13, S100a4, S100b, Sash1, Scamp2, Scd1, Scrg1, Septin5, Septin8, Serpine2, Serpinf1, Sh3bgrl, Sh3d19, Sh3glb2, Sh3pxd2a, Sipa1l2, Skp1, Slc14a1, Slc16a1, Slc1a1, Slc22a17, Slc24a3, Slc25a1, Slc25a18, Slc28a2,
Slc35e3, Sox10, Sox6, Sparc, Sqstm1, Srp14, Stmp1, Strn4, Sulf2, Tab2, Taf13, Tagln, Tceal3, Tceal9, Me1, Tcf4, Thy1, Timp4, Tmbim6, Tmcc2, Tmco1, Tmem176a, Tmem176b, Tmem47, Tnfrsf1a,
Tnr, Tpi1, Tpm4, Tsc22d1, Tsen34, Tshz1, Tst, Tusc3, Ubc, Uck2, Ugdh, Vim, Wasf1, Wdr1, Ywhah

Down-regulated or lower (285):
H2ac23, Rps28, Rps2, Lap3, Csrp1, Mal, Rtn4, Atp5mk, Gamt, Cct5, Frmd5, Gm8225, Dpysl2, Rasgef1b, Fez1, Pycr2, Dbndd2, Add1, Sat1, Arpp19, Gjc2, Tmcc3, Hs3st1, Fa2h, Add3,
Pcdh17, Zfp536, Gab1, Cnksr3, Ddx3y, Eml1, Hmgn2-ps1, Coro2b, Myo6, Jun, Natd1, H2bc4, Mag, Myrf, Cdh11, Frmd4a, Acat2, Idi1, Pdlim2, Parl, Pllp, Cldn11, Mpc1, Usp22, Irs1,
BC031181, Gpr37, Efnb3, Fos, Plcxd2, Clic4, Fabp5, Cacnb4, Npc2, Trim2, Ubl3, Itih3, Lpar1, Elovl7, Reep5, Txndc16, Hsd17b7, Ermn, Adamts4, Aplp2, Llgl1, Cd81, Ank, Srp19, Atp5pb,
Tppp, Cntn1, Phc1, Retreg1, Rap1a, Rpl6, Ostm1, Marcks, Secisbp2l, Phlda1, Atp11a, Gm5643, Snx17, Dynlt3, Frmd8, Plcg2, Syt11, Arpc1b, Rnf145, Prickle1, Osbpl1a, Ftl1, Idh1, Syt4, Mobp,
Atp6ap2, Fam168a, Cox7a2, Rnf7, Ppdpf, 5031439G07Rik, Klhl2, Rbp1, Arl5a, Tulp4, Tns3, Mrps33, Cdk18, Amd1, Dct, Lgi3, Rybp, Map4k4, Ehd1, Dync1li2, Dip2a, Ptgds, Tspan14, Tmem125, Sema6a,
Iqschfp, Ankrd13a, H2bc13, Tspan2, Elavl3, Lgmn, Fam107b, Pcdh9, Ebp, Alox5, Fscn1, Vps35, Cnp, Dock10, Stmn3, Ypel2, Enoph1, Tssc4, Tmbim1, Rpl23, Reep3, Rras2, Fam13c, Sirt2, Phlda3,
Fmnl2, Tnfrsf21, Shroom2, Sema6d, Kcnj10, Nudt4, Opalin, Nrep, Ywhaq, Nipa1, Plekha1, Bach2, Capn5, Aplp1, Rpl27a, Ss18l2, Bpgm, Marchf8, Atp8a1, Npm1, Phlpp1, C9orf72, Stk39, Pcyt2, Sv2a,
Ccp110, Cerk, Specc1, Peli1, Sgk1, Plp1, Gltp, Septin4, Pik3r3, Rap2a, Sox2ot, Rps27a, Gabarap, Sema5a, Iars1, Atp5mj, Tmem278, Ca2, Lrrtm2, Gsto1, Strn, Pus7, Parvb, Prom1, Pkp4,
Cyb5a, Timm17a, Dpysl4, Gsn, 9630013A20Rik, Itgb8, Rps7, Rab33a, Agpat4, Cpox, Tmeff2, Gng12, Rell1, Cltc, Tmsb4x, Nfasc, Slc12a2, Adamts1, Tafa2, Anxa5, Aatk, Ugt8a, Gatm, Ftl2-ps, Ddc,
Atxn7l3b, Mbp, Trim59, Prkcz, Scrn1, Ccng1, Plekhg1, Lrrc8b, Slain1, Pacs2, Arpc1a, Elovl6, Slc22a23, Carhsp1, Ptma, Snx18, Bud31, Atp1b3, Ppp1r16b, Hsbp1, Carmil1, Bace1, Shisa4, Moxd1, Anks1b,
Gm13363, Gramd2b, Man1a, Qdpr, Gipc1, LOC100044627, Fkbp1a, Ado, Trim13, Nkain2, Rps29, Cmip, Pop4, Cers2, H3f5, Ephb1, Cemip2, Trf, Map7d1, Smim15, Tubb4a, GM3601, Serinc3, Bzw1, Stmn1,
Sh3gl3, Mapre1, Dgat2, Sh3glb1, Pcna, Tmem163, Hsd17b12, Mob3b, Gnb1, Stmn4

Gene set: Myrf KO mouse GSE15303 sample 2306
Study: GSE15303
